Gene set: ARL 17477
Species: Homo sapiens
Database: Enrichr library Proteomics Drug Atlas 2023
Set type: proteins whose abundance changes after treatment with a compound
Resource: https://www.nature.com/articles/s41587-022-01539-0

Up-regulated or higher (148):
- IL13RA1 (interleukin 13 receptor subunit alpha 1)
- ERG28 (ergosterol biosynthesis 28 homolog)
- ITM2C (integral membrane protein 2C)
- CD320 (CD320 molecule)
- PSAP (prosaposin)
- TMEM51 (transmembrane protein 51)
- LPIN1 (lipin 1)
- SQLE (squalene epoxidase)
- ITPRIPL2 (ITPRIP like 2)
- HGFAC (HGF activator)
- SLC6A17 (solute carrier family 6 member 17)
- LINGO1 (leucine rich repeat and Ig domain containing 1)
- LSS (lanosterol synthase)
- IL6ST (interleukin 6 cytokine family signal transducer)
- TGFBR1 (transforming growth factor beta receptor 1)
- KCNN4 (potassium calcium-activated channel subfamily N member 4)
- MPZL2 (myelin protein zero like 2)
- PLPP2 (phospholipid phosphatase 2)
- MSMO1 (methylsterol monooxygenase 1)
- CERK (ceramide kinase)
- PFKFB4 (6-phosphofructo-2-kinase/fructose-2,6-biphosphatase 4)
- APOB (apolipoprotein B)
- SERINC3 (serine incorporator 3)
- COL13A1 (collagen type XIII alpha 1 chain)
- JAK1 (Janus kinase 1)
- ACSS2 (acyl-CoA synthetase short chain family member 2)
- LDLR (low density lipoprotein receptor)
- TACSTD2 (tumor associated calcium signal transducer 2)
- SLC38A2 (solute carrier family 38 member 2)
- ADM (adrenomedullin)
- TNFRSF10B (TNF receptor superfamily member 10b)
- FADS1 (fatty acid desaturase 1)
- SLC20A1 (solute carrier family 20 member 1)
- PTPRS (protein tyrosine phosphatase receptor type S)
- NDRG1 (N-myc downstream regulated 1)
- SGMS2 (sphingomyelin synthase 2)
- ALDOC (aldolase, fructose-bisphosphate C)
- SLC17A5 (solute carrier family 17 member 5)
- APOE (apolipoprotein E)
- ERBB3 (erb-b2 receptor tyrosine kinase 3)
- NDFIP1 (Nedd4 family interacting protein 1)
- RNF145 (ring finger protein 145)
- COL1A1 (collagen type I alpha 1 chain)
- PCDH1 (protocadherin 1)
- TSPAN3 (tetraspanin 3)
- APLP2 (amyloid beta precursor like protein 2)
- MCL1 (MCL1 apoptosis regulator, BCL2 family member)
- HMGCR (3-hydroxy-3-methylglutaryl-CoA reductase)
- RNF149 (ring finger protein 149)
- DHCR24 (24-dehydrocholesterol reductase)
- ADGRG6 (adhesion G protein-coupled receptor G6)
- GJC1 (gap junction protein gamma 1)
- LAMC2 (laminin subunit gamma 2)
- PAH (phenylalanine hydroxylase)
- PRR36 (proline rich 36)
- TMEM185B (transmembrane protein 185B)
- NDFIP2 (Nedd4 family interacting protein 2)
- SQSTM1 (sequestosome 1)
- SCD (stearoyl-CoA desaturase)
- MTMR4 (myotubularin related protein 4)
- EPHA4 (EPH receptor A4)
- SPINT2 (serine peptidase inhibitor, Kunitz type 2)
- TAX1BP1 (Tax1 binding protein 1)
- CLIC3 (CLIC family member 3)
- SLC45A4 (solute carrier family 45 member 4)
- BMPR1B (bone morphogenetic protein receptor type 1B)
- LTBP3 (latent transforming growth factor beta binding protein 3)
- FGFR4 (fibroblast growth factor receptor 4)
- NKD2 (NKD inhibitor of Wnt signaling pathway 2)
- RNF130 (ring finger protein 130)
- F2RL1 (F2R like trypsin receptor 1)
- DDR1 (discoidin domain receptor tyrosine kinase 1)
- ITM2B (integral membrane protein 2B)
- STARD4 (StAR related lipid transfer domain containing 4)
- DHCR7 (7-dehydrocholesterol reductase)
- ADGRG1 (adhesion G protein-coupled receptor G1)
- NEO1 (neogenin 1)
- ELOVL6 (ELOVL fatty acid elongase 6)
- ANTXR1 (ANTXR cell adhesion molecule 1)
- TRIM2 (tripartite motif containing 2)
- STMN3 (stathmin 3)
- MPZL1 (myelin protein zero like 1)
- TTC38 (tetratricopeptide repeat domain 38)
- CNTRL (centriolin)
- FDFT1 (farnesyl-diphosphate farnesyltransferase 1)
- PEX7 (peroxisomal biogenesis factor 7)
- AHNAK2 (AHNAK nucleoprotein 2)
- AREG (amphiregulin)
- RNF13 (ring finger protein 13)
- UNC5B (unc-5 netrin receptor B)
- TNFRSF10D (TNF receptor superfamily member 10d)
- TMEM59 (transmembrane protein 59)
- SC5D (sterol-C5-desaturase)
- ACAT2 (acetyl-CoA acetyltransferase 2)
- B4GALT5 (beta-1,4-galactosyltransferase 5)
- FGFBP1 (fibroblast growth factor binding protein 1)
- MYO15A (myosin XVA)
- F2R (coagulation factor II thrombin receptor)
- FGFR1 (fibroblast growth factor receptor 1)
- SDCBP (syndecan binding protein)
- RNF167 (ring finger protein 167)
- TMEM200A (transmembrane protein 200A)
- IFNGR1 (interferon gamma receptor 1)
- UBL3 (ubiquitin like 3)
- SYTL1 (synaptotagmin like 1)
- CCPG1 (cell cycle progression 1)
- NPDC1 (neural proliferation, differentiation and control 1)
- BMPR1A (bone morphogenetic protein receptor type 1A)
- MYRF (myelin regulatory factor)
- LTBR (lymphotoxin beta receptor)
- MVD (mevalonate diphosphate decarboxylase)
- SLC71A2 (solute carrier family 71 member 2)
- RELT (RELT TNF receptor)
- TNFRSF21 (TNF receptor superfamily member 21)
- REPS2 (RALBP1 associated Eps domain containing 2)
- JAG1 (jagged canonical Notch ligand 1)
- PTTG1IP (PTTG1 interacting protein)
- APP (amyloid beta precursor protein)
- ABHD3 (abhydrolase domain containing 3, phospholipase)
- MPV17L2 (MPV17 mitochondrial inner membrane protein like 2)
- SDC4 (syndecan 4)
- CYP51A1 (cytochrome P450 family 51 subfamily A member 1)
- IDI1 (isopentenyl-diphosphate delta isomerase 1)
- RAB36 (RAB36, member RAS oncogene family)
- VEZT (vezatin, adherens junctions transmembrane protein)
- ZDHHC20 (zDHHC palmitoyltransferase 20)
- HAS3 (hyaluronan synthase 3)
- RHOB (ras homolog family member B)
- TTYH3 (tweety family member 3)
- OSMR (oncostatin M receptor)
- NCOA4 (nuclear receptor coactivator 4)
- LMBRD1 (LMBR1 domain containing 1)
- PIP4P2 (phosphatidylinositol-4,5-bisphosphate 4-phosphatase 2)
- GINM1 (glycosylated integral membrane protein 1)
- LAPTM4A (lysosomal protein transmembrane 4 alpha)
- HMGCS1 (3-hydroxy-3-methylglutaryl-CoA synthase 1)
- SLC16A6 (solute carrier family 16 member 6)
- HSD17B7 (hydroxysteroid 17-beta dehydrogenase 7)
- GJB3 (gap junction protein beta 3)
- MAP1LC3B2 (microtubule associated protein 1 light chain 3 beta 2)
- FAM117A (family with sequence similarity 117 member A)
- LRP10 (LDL receptor related protein 10)
- CD63 (CD63 molecule)
- MVK (mevalonate kinase)
- CALCOCO2 (calcium binding and coiled-coil domain 2)
- NBR1 (NBR1 autophagy cargo receptor)
- PCSK9 (proprotein convertase subtilisin/kexin type 9)
- PTPRF (protein tyrosine phosphatase receptor type F)

Down-regulated or lower (145):
AASS ABCA13 ADCY10 ALDH1L1 ALDOB ALKBH5 AMD1 ARHGAP11A ARHGAP19 ASAH1 ASPM ATP5F1D AURKAIP1 AURKB BCL2L12 BCORL1 BTBD1 BUB1 CALU CASP10 CCNB1 CCNDBP1 CDC20 CDC34 CDC7
CDCA2 CDCA8 CDK6 CDKN3 CENPE CENPF CEP63 CHAC2 CIAO3 CISD1 CISD3 CLK1 CLN5 COQ9 COX10 CPVL CREBZF CTSC CTSZ DAAM1 DCDC1 DDX11 DIAPH3 DMGDH DNAH5
DNAH9 DNLZ DSCAML1 DUSP14 ECT2 ENO1 EPDR1 ERI3 FAM111B FUCA1 FUCA2 GK GLA GLRX5 GPD1 GSTA1 H1-2 HES1 HJURP HMMR HNRNPH3 HPSE IGF2R INCENP KIF20A
KIF2C KLHL15 KMT2B LGMN LRRFIP1 METTL17 METTL6 MGA MIEF1 MIS18A MRFAP1 MUC16 MUTYH MYO7B NAGA NEDD4 NFE2L3 NTHL1 NUSAP1 ODC1 OIP5 PBK PDSS1 PIMREG PLK1
PPT1 PRPS1 PTTG1 RETREG1 RGN RPUSD1 RRM2 SACK1D SAMTOR SCNM1 SCPEP1 SDC1 SELENBP1 SGO2 SKP2 SLC39A14 SNX15 SORT1 SP100 SPDL1 SUV39H1 TCTN3 TKFC TOP2A TPP1
TPX2 TRAIP TRMT13 TTLL4 TYMS UBE2C UCK2 WASHC4 WWC3 XTBD1 ZC3H12C ZHX1 ZIC5 ZNF544 ZNF548 ZNF567 ZNF587B ZNF670 ZSCAN26 ZSWIM9
